Organism: Homo sapiens
Source: Enrichr library LINCS L1000 Chem Pert Consensus Sigs
Set type: genes differentially expressed after treatment with a drug or compound
Resource: https://maayanlab.cloud/sigcom-lincs/#/Download

Up-regulated or higher (246):
ACAT2, ACSBG1, ADGRL2, ADH1B, ADH1C, AHR, AK4, AKT3, ALB, ALCAM, AMBP, ANKRD46, ANO1, AP1S2, APOA1, APOA2, APOB, APOC2, AQP9, ARG1, ARHGAP29, ARPC5, ATP2B4, AZIN1, BARD1,
BBOX1, BCL2A1, C4BPA, C7, CALML5, CAVIN3, CCNE2, CD36, CD52, CD58, CD59, CDCA4, CDH2, CDKN1B, CES1, CETN2, CGRRF1, CHP1, CMTM6, CNIH1, CNIH3, CNIH4, CP, CPB2, CRABP1,
CRIP2, CRYZ, CXCL12, CYB5A, CYCS, CYP1B1, CYP27A1, CYP4B1, DAAM1, DCBLD2, DEFA4, DHCR24, DHRS2, DIAPH2, DMD, DNAJB4, DPYD, DPYSL2, DUSP6, E2F2, EAPP, EBAG9, EIF4E2, EIF5, ELOVL2,
EMP2, ENY2, EREG, ERG28, EYA2, F2RL1, F5, FABP7, FAM162A, FBXO11, FBXO5, FCN1, FCN3, FGA, FGB, FGG, FLRT3, FOXG1, FXYD6, FZD6, GAS7, GBE1, GDPD5, GGH, GLDC,
GNG5, GOLT1B, GPC3, GSTA4, GSTO1, GTPBP8, HAL, HIKESHI, HMGCS1, HOPX, HP, HSPA1A, IDI1, INSIG1, ITGAE, ITIH3, KCNF1, KCTD12, KLF10, KRT10, KRT15, KRT7, LBH, LDB2, LDLR,
LMO2, LRRC17, LSM6, LYPLA1, MAFB, MAGEH1, MARCKS, MBD2, MLLT11, MPZL2, MREG, MRPL13, MSLN, MSMO1, MT1H, MT1HL1, MT1X, MT2A, MTERF3, MYBPC1, MYL12A, MYL12B, NEBL, NINJ2, NPY1R,
NREP, NSDHL, NSG1, NUAK1, NXT1, OPN3, OXR1, OXTR, PADI2, PAH, PALMD, PCOLCE2, PDLIM2, PECR, PEG10, PGK1, PHLDA1, PKIA, PLAT, PLEKHF2, PLIN2, PLN, PLPBP, PNMA2, PNPLA3,
POLE2, POLR2K, PON3, POSTN, PPBP, PPP1R3C, PRR7, PSMA6, PTDSS1, PTX3, PVALB, RAB5IF, RAD23B, RAD54B, RAP2A, RBP1, RFTN1, RGS4, ROBO1, RPA3, S100A8, SCAND1, SCGB1A1, SCGB2A2, SDHAF3,
SEC23A, SFTPA2, SFTPD, SGCE, SIVA1, SLC1A1, SMPDL3A, SNRPG, SOX11, SPRY1, SPTSSA, SQLE, SS18L2, ST3GAL6, SYBU, TAGLN2, TF, TFPI, TGFBR2, THBD, THBS1, THBS4, TIMM8B, TLR4, TM4SF1,
TMEM70, TNNC1, TOR1A, TREM1, TSPAN5, TSPYL5, TTC9, TUBA1A, TXNDC9, TXNL1, TYRP1, UBE2E3, UBL5, UGT2B4, VAPA, VCAN, VTN, WFDC2, WWP1, ZFP36L1, ZNF706

Down-regulated or lower (239):
ABCC3, ABCG1, ACACA, ACADVL, ACO2, ACSM3, ACTB, ADAMDEC1, ADAMTS1, ADCY1, AHI1, AKAP8L, AKR1C3, APLP1, APOD, ASNS, ASS1, ATF4, ATP10B, ATP9A, AXL, BLNK, C1QA, C1QB, CA11,
CA2, CASP10, CBS, CCDC86, CCR7, CD209, CD8A, CDC20, CDH17, CDK5RAP3, CES2, CFTR, CHAC1, CHGB, CKB, CNPY3, COCH, COG5, COL4A5, COL4A6, COPA, CPA3, CPB1, CREB3L2, CRTC3,
CSF1R, CTSK, CTSZ, CXCL10, CXCL11, CXCL13, CXCL5, CXCL9, DAB2, DAPK1, DNAJC12, DNAJC6, DROSHA, DSE, DUOX2, EEF1A2, EGR1, EIF1AY, ENPP2, EPB41L3, FAM117A, FKBP11, FLNB, FNDC3A, FXR1,
GALC, GALNT7, GAS6, GATA2, GLG1, GNA11, GOLM1, GPRC5B, GRIA2, GZMA, GZMB, HLA-C, HMOX1, HOXB6, HOXB7, HOXC6, HSPA4L, IDO1, IL13RA2, IL32, INPP4A, IVD, JCHAIN, JUP, KCTD5,
KDM5D, KDM7A, KLK10, KLRK1, KMT2A, KRT17, KRT18, KRT20, LAMA3, LAP3, LEF1, LIMA1, LITAF, LUC7L3, MAGEA3, MAGEA6, MAN1C1, MAOA, MAP3K5, MAP7, MCCC2, MKNK1, MLXIP, MMP12, MMP3,
MOCOS, MTCL1, MTR, MUC13, MYO1D, MYRF, NAIP, NBR1, NDUFA10, NDUFV1, NELL2, NID2, NKX3-1, NOTCH1, NPIPB3, NRCAM, NTS, NUCB1, NUPR1, ODC1, OGT, OLFM4, OXCT1, P2RX4, P4HTM,
PAN2, PAX6, PCK2, PCOLCE, PCSK1, PDZK1IP1, PFKM, PFKP, PGGHG, PHGDH, PIEZO1, PILRB, PLXNB2, PMP22, PNISR, PPFIA1, PRAME, PRF1, PRKACB, PRKCZ, PRUNE2, PSAT1, PYCR1, RAB40B, RABEP2,
RBM34, RBM6, REG1A, REG3A, RHOB, RHOBTB3, RHOH, RNF19B, RPS4Y1, RRBP1, RUNX3, SEL1L3, SEMA4D, SERINC1, SERPINB6, SFN, SHMT2, SLC12A7, SLC1A3, SLC25A6, SLC27A2, SLC38A1, SLC39A6, SLC3A2, SLC6A8,
SLC7A11, SLC7A5, SLC7A8, SNAP25, SOD2, SORD, SPATA20, SPG11, SPP1, SRC, ST18, STC2, SULT1C2, SYT1, TARBP1, TBX3, TFF1, TGFBR3, TIMELESS, TLK2, TM4SF20, TM9SF3, TMPRSS2, TPD52, TPD52L1,
TPM2, TRAF5, TRANK1, TRIB3, TSC2, TTC39A, TWIST1, UGT8, UPF3A, WFDC1, XAF1, ZDHHC11, ZKSCAN1, ZNF638

Set: SGC-0946
